Set: CPC004 PC3 6H-protein tyrosine phosphatase inhibitor iv-10.0
Species: Homo sapiens
Database: Enrichr library LINCS L1000 Chem Pert
Set type: genes differentially expressed after treatment with a drug or compound
Resource: https://clue.io/

Up-regulated or higher (13):
- PGAM1 (phosphoglycerate mutase 1)
- DDX19A (DEAD-box helicase 19A)
- IL16 (interleukin 16)
- WSB2 (WD repeat and SOCS box containing 2)
- WNT7A (Wnt family member 7A)
- GBE1 (1,4-alpha-glucan branching enzyme 1)
- KRIT1 (KRIT1 ankyrin repeat containing)
- ITFG2 (integrin alpha FG-GAP repeat containing 2)
- RAD50 (RAD50 double strand break repair protein)
- PRAF2 (PRA1 domain family member 2)
- ADRA1A (adrenoceptor alpha 1A)
- CHRNA2 (cholinergic receptor nicotinic alpha 2 subunit)
- EI24 (EI24 autophagy associated transmembrane protein)

Down-regulated or lower (10):
- ANKRA2 (ankyrin repeat family A member 2)
- B4GALT7 (beta-1,4-galactosyltransferase 7)
- BMP7 (bone morphogenetic protein 7)
- BRD4 (bromodomain containing 4)
- BTF3P11 (basic transcription factor 3 pseudogene 11)
- CMAS (cytidine monophosphate N-acetylneuraminic acid synthetase)
- IDH2 (isocitrate dehydrogenase (NADP(+)) 2)
- LYRM1 (LYR motif containing 1)
- OXA1L (OXA1L mitochondrial inner membrane insertase)
- ZNF91 (zinc finger protein 91)
